WSCD1
Homo sapiens, CM4AI KOLF21J CRISPRi Gene Perturbation Atlas, Harmonizome

Up-regulated genes (237):
PDE1B, POMT1, COL1A2, ANKRD2, CRYBB2, ZGRF1, TSSK4, PFDN5, CFC1, SOX1, LCT, SYT5, OR51L1, PSD2, P2RY6, C8orf76, RBM3, SLC26A1, CARD18, SP7, AVPR1B, LRRC71, SCGB1A1, ZNF648, IL5RA,
RBPJL, RESP18, TMEM132D, RIIAD1, INHBC, LGR6, LAMB4, OGFOD1, PADI1, ENPP5, GHRH, HPR, CFB, PGR, FAM50A, VSIG10L2, LYNX1, LCN12, CATIP, ERVV-2, KYNU, PPP1R3A, TEX101, CFI, COCH,
TIGD3, HSP90AA1, NOX1, OR1M1, TMEM255A, LY6G5C, FAM8A1, CCSER2, DYTN, THSD8, PLN, LOC124902436, DLL1, GATA3, ATP6V0D2, PDYN, SSTR3, CLEC20A, XPNPEP2, MCEMP1, CLNK, NHLRC4, LRRC17, AQP8, TMEM182,
HBD, IL9R, STAP1, ELAVL4, NMUR1, NPIPA9, OR6F1, GFRA3, MRC1, C16orf78, KLK3, TMPRSS6, PRODH2, LOC124906892, FRMPD1, GARIN5B, FIBIN, TMEM98, KCNV1, CCR8, MPP4, ASGR2, CFAP47, TMEM184A, SNX29,
TCIM, WFDC9, CFHR3, EFCAB9, DEFB106B, HSPA1L, TRPM5, ACY3, GMDS, COL4A2, RHEX, PCSK2, CES4A, CNR2, CTAGE15, IFT27, CLEC18B, BTBD19, TSPAN14, DENND6B, HECA, PRRX1, NXNL1, NLRP9, SLC13A4,
ACLY, OR2AJ1, OPRM1, NELFA, SLC24A2, IMPG1, LRRC3, ABCA4, LOC114841035, LPP, SLC45A2, CRACR2A, PRSS41, TMEM86A, NEU4, KLHL10, ARL5C, MCHR2, ZAN, TMPRSS12, TBC1D10C, LSG1, ACKR2, DENND1A, GPHRB,
EGF, SEMA6D, CFAP97D1, C7, RCC2, C3AR1, GLYAT, CETP, AVP, TMC7, CRIM1, HERPUD1, MRPL50, TINAGL1, UNC45B, LMNTD1, PITX2, CD55, PDE7B, ARHGEF15, CARD10, BET1L, SPDEF, DIP2B, TNIP3,
XDH, C1orf54, FBXL8, NUDT12, AGAP2, NHERF4, PLIN1, DNPEP, ZNRF2, FAM90A12, ENPP1, ASDURF, RXFP1, RASA4, C20orf144, LOC124904411, SEC23B, SPDYE2B, RNF17, RNASE6, TDO2, SLC30A9, MSANTD5, NOTUM, TESPA1,
OR2L5, VEGFD, FOXS1, TAS2R3, PRDM11, F8A2, H3C14, LAIR2, TAFA3, CIMIP2C, HLX, PTCRA, GLT1D1, FNDC1, RNF222, HNF1A, TMEM88, KCNB2, IL4, BPIFC, PPP1R27, NAPSA, ACSM4, YPEL5, TEKT5,
KATNAL1, C11orf16, LTK, RTP3, ORM2, RHOBTB1, PPFIA3, GK3, IFNL4, CSF3R, SULT1C3, PIK3R6
